LJP006 LNCAP 24H-A443654-3.33
Homo sapiens, Enrichr library LINCS L1000 Chem Pert

Set type: genes differentially expressed after treatment with a drug or compound
Resource: https://clue.io/

Up-regulated or higher (119):
- RGCC (regulator of cell cycle)
- MFAP5 (microfibril associated protein 5)
- MUC1 (mucin 1, cell surface associated)
- ID4 (inhibitor of DNA binding 4)
- IFI27 (interferon alpha inducible protein 27)
- SLC30A1 (solute carrier family 30 member 1)
- SERPINF1 (serpin family F member 1)
- PELI2 (pellino E3 ubiquitin protein ligase family member 2)
- CASP1 (caspase 1)
- PLEKHF2 (pleckstrin homology and FYVE domain containing 2)
- EGR1 (early growth response 1)
- TENT5A (terminal nucleotidyltransferase 5A)
- IFITM1 (interferon induced transmembrane protein 1)
- AHR (aryl hydrocarbon receptor)
- CCN2 (cellular communication network factor 2)
- PRKCQ (protein kinase C theta)
- MMP1 (matrix metallopeptidase 1)
- SST (somatostatin)
- C3 (complement C3)
- YTHDF1 (YTH N6-methyladenosine RNA binding protein F1)
- LOC100505650
- JADE2 (jade family PHD finger 2)
- CD44 (CD44 molecule (IN blood group))
- NPIPB3 (nuclear pore complex interacting protein family member B3)
- IGF2BP2 (insulin like growth factor 2 mRNA binding protein 2)
- TMOD1 (tropomodulin 1)
- OBSL1 (obscurin like cytoskeletal adaptor 1)
- ELANE (elastase, neutrophil expressed)
- CCND2 (cyclin D2)
- TIMP1 (TIMP metallopeptidase inhibitor 1)
- CXCL2 (C-X-C motif chemokine ligand 2)
- MIR22HG (MIR22 host gene)
- DNAJC6 (DnaJ heat shock protein family (Hsp40) member C6)
- LYPD1 (LY6/PLAUR domain containing 1)
- DHRS2 (dehydrogenase/reductase 2)
- SCGB1D2 (secretoglobin family 1D member 2)
- SFRP4 (secreted frizzled related protein 4)
- CLEC5A (C-type lectin domain containing 5A)
- S100A2 (S100 calcium binding protein A2)
- STAT1 (signal transducer and activator of transcription 1)
- LGALS3 (galectin 3)
- NBPF10 (NBPF member 10)
- CHI3L1 (chitinase 3 like 1)
- HEATR1 (HEAT repeat containing 1)
- IRS1 (insulin receptor substrate 1)
- ENPP2 (ectonucleotide pyrophosphatase/phosphodiesterase 2)
- TIMP3 (TIMP metallopeptidase inhibitor 3)
- ZNF91 (zinc finger protein 91)
- C6orf62 (chromosome 6 open reading frame 62)
- XIST (X inactive specific transcript)
- ELF4 (E74 like ETS transcription factor 4)
- MT1F (metallothionein 1F)
- PLAGL1 (PLAG1 like zinc finger 1)
- FAXDC2 (fatty acid hydroxylase domain containing 2)
- GPM6B (glycoprotein M6B)
- PCK1 (phosphoenolpyruvate carboxykinase 1)
- QPCT (glutaminyl-peptide cyclotransferase)
- MT1E (metallothionein 1E)
- IGFBP5 (insulin like growth factor binding protein 5)
- PTGER4 (prostaglandin E receptor 4)
- ADIRF (adipogenesis regulatory factor)
- NRCAM (neuronal cell adhesion molecule)
- IDS (iduronate 2-sulfatase)
- SCGB2A1 (secretoglobin family 2A member 1)
- MINDY1 (MINDY lysine 48 deubiquitinase 1)
- CTSB (cathepsin B)
- IGFBP3 (insulin like growth factor binding protein 3)
- AKAP8L (A-kinase anchoring protein 8 like)
- LGALS8 (galectin 8)
- WT1 (WT1 transcription factor)
- LYN (LYN proto-oncogene, Src family tyrosine kinase)
- PDZD2 (PDZ domain containing 2)
- BTG2 (BTG anti-proliferation factor 2)
- TOX (thymocyte selection associated high mobility group box)
- ZMAT3 (zinc finger matrin-type 3)
- SERPINA1 (serpin family A member 1)
- RAP2C (RAP2C, member of RAS oncogene family)
- KCTD12 (potassium channel tetramerization domain containing 12)
- PTN (pleiotrophin)
- GADD45A (growth arrest and DNA damage inducible alpha)
- ZNF264 (zinc finger protein 264)
- SCRIB (scribble planar cell polarity protein)
- PER2 (period circadian regulator 2)
- SMAD7 (SMAD family member 7)
- BHLHE41 (basic helix-loop-helix family member e41)
- IRF9 (interferon regulatory factor 9)
- CHERP (calcium homeostasis endoplasmic reticulum protein)
- SPON1 (spondin 1)
- EYA2 (EYA transcriptional coactivator and phosphatase 2)
- GPNMB (glycoprotein nmb)
- LOC100506935
- JMJD1C (jumonji domain containing 1C)
- HEPH (hephaestin)
- ZNF587 (zinc finger protein 587)
- APOE (apolipoprotein E)
- PNISR (PNN interacting serine and arginine rich protein)
- IGFBP7 (insulin like growth factor binding protein 7)
- HP (haptoglobin)
- HIC2 (HIC ZBTB transcriptional repressor 2)
- ALDH5A1 (aldehyde dehydrogenase 5 family member A1)
- COL18A1 (collagen type XVIII alpha 1 chain)
- PTX3 (pentraxin 3)
- KHDC4 (KH domain containing 4, pre-mRNA splicing factor)
- CXCL8 (C-X-C motif chemokine ligand 8)
- QPRT (quinolinate phosphoribosyltransferase)
- RPL28 (ribosomal protein L28)
- SERPING1 (serpin family G member 1)
- FAM107A (family with sequence similarity 107 member A)
- TRIM22 (tripartite motif containing 22)
- SPRY2 (sprouty RTK signaling antagonist 2)
- MEIS2 (Meis homeobox 2)
- ARID4B (AT-rich interaction domain 4B)
- TMT1A (thiol methyltransferase 1A)
- H1-2 (H1.2 linker histone, cluster member)
- ITGB4 (integrin subunit beta 4)
- CDC50B (cell division cycle 50 P4-ATPase accessory subunit B)
- MEX3C (mex-3 RNA binding family member C)
- RBP1 (retinol binding protein 1)
- CSNK1D (casein kinase 1 delta)

Down-regulated or lower (63):
ABCE1, ADGRG6, ADRB2, AKR1B10, ALCAM, APOBEC3B, ATG3, ATP1B1, CALM1, CASP7, CCNA2, CCND1, CCNH, CEBPA, COA3, CXCL12, CYB5A, DEGS1, DLD, DYNLT1, EIF4E, EIF5A, FSTL1, GALE, GDI2,
GLOD4, GRSF1, GTF2A2, HDAC2, HLA-DQA1, HOXC6, HPGD, HSPA8, IDH1, IGFBP4, IGL, IMPA2, ITGA6, LBR, LIMCH1, MYC, MYH10, NIT2, NKX3-1, NQO1, NTS, NXN, ODC1, PIP, PNP,
PSMG1, RRM2, RUVBL1, S100A7, SDC1, SLC16A3, SMCO4, TFRC, TMPO, TP53, TUBB4B, TXNRD1, UBE3C
